Organism: Homo sapiens
Source: Harmonizome dataset CMAP Signatures of Differentially Expressed Genes for Small Molecules
Set type: small molecule perturbation
Association: gene-small molecule associations by differential expression of gene following small molecule perturbation
Measurement: gene expression by microarray

Increased expression (100):
ABCC2, ABCG2, AFF2, ALG12, ANKRD2, ARHGAP35, ASPN, ASTN2, B9D1, BAAT, BAGE, C1orf105, C8A, CACNA1I, CALD1, CASP2, CCDC85C, CDK6, CDKN1C, CEP68, CFAP45, CLN6, CRTC1, CSNK1E, CTNND2,
CUZD1, CYTH1, CYTH3, DEFA4, DGCR5, DMBT1, DNAJC4, DPF3, EMP1, ERF, FAM13A, FBXW10B, FDPS, FLRT2, FRZB, GNAQ, HOXC10, HROB, HSF2BP, HYAL4, IGHA1, IKBKE, ITGB1, KCNIP1, KLF12,
KMT5A, KRT86, LHX2, LIMD1, LMOD1, LMTK1, LOC100131532, LSP1, LTBP4, MAPT, MBD3, MDFI, MON1B, NCOR2, NDOR1, NOX1, NR4A1, NSD1, PARP3, PEX11A, PRAMEF12, PRDX2, PTBP3, PVT1, PYHIN1,
QTMAN, RAB36, RIPOR2, RNF125, RNF39, RSPH14, RUNX1, RUNX1T1, SCN1B, SEMA4G, SFTPB, SLA, SNX13, SPAM1, SPTA1, SRD5A2, SSX3, STK24, TBC1D17, TNFSF10, TRIM49, UBXN1, UTP14A, WDR1, XIAP

Decreased expression (99):
SHROOM2, IRF9, INF2, LYPD1, TAOK1, JMJD4, PACSIN3, SUZ12P1, CUL9, BDH2, NRSN2, CLCN2, PPIP5K1, JHY, KIAA0232, SPATA2L, VPS4A, ADGRG2, CCNJ, GPR176, ERCC2, CHCHD3, ZNF668, RRP9, ZBTB48,
ZNF350, POMT2, POR, CCDC47, EXOSC9, AP1AR, WDR91, PLCB3, ADCY7, HIVEP3, TMC7, HMOX1, DLEU2, BLMH, UNC45A, CHD8, SNPH, SLITRK5, C5, FAM131A, GIT1, CRISPLD2, PHKG2, ZNF629, GSR,
CHST10, PDIA3, TOMM22, NDUFAF7, CENPQ, TRMU, AP4M1, SND1-IT1, AFAP1, TTC4, ZC3H12A, OGDH, CLCF1, SPTLC3, POLR2J2, ARL15, QTRT1, RBM38, CHEK2, TMBIM1, ANKZF1, SCG5, B3GNT2, SCPEP1, DENND4B,
ITPKB, SLC14A1, C1orf159, PDGFD, KIAA0753, IL11RA, DYSF, MTG1, ID1, SYTL2, ENTPD3, SYNPO, DYNC1I1, KRT75, LMNB1, SALL2, SPEG, TBK1, HOXA4, TMEM134, PGAP6, SLC43A1, PPP1R9A, ATAD2B

Set: proxymetacaine-6332
